Cd28 Type-Ot1 Lrch1 Ot1 GSE150634 1
Mus musculus, Enrichr library RNAseq Automatic GEO Signatures Mouse

Study: GSE150634
Set type: genes differentially expressed between conditions of a GEO RNA-seq study

Up-regulated or higher (250):
Ddx39a Slc7a1 Il2ra Ppif Phgdh Bccip Stk39 Acot7 Wdr43 Cmss1 Ptma Ran Pes1 Slc19a1 Gnl3 Eif3j1 Pgam1 Sf3b4 Mrps25 Prmt1 Nucleolin Npm1 Tufm Ppid Ccdc86
Phb1 Mak16 Nhp2 Ttc27 Rpn1 Prag1 Cdk4 Psmb7 Tcerg1 Mif Impdh2 Bzw2 Srm Ppat Rars1 Ifrd2 Bcat1 Wdr46 Eea1 Pdcd1lg2 Mrto4 Pim3 Qtrt2 Zfas1 Nomo1
Timm17a Hspa9 Pdcd11 Ipo4 Eif6 Tbl3 Rrp15 Mcm2 Chek1 Cox5a Cluh Pgk1 Sdad1 Nop10 Dctpp1 Orc2 Timm9 Chchd4 Ptpn7 Paics Hspa4 Pno1 Lman1 Ankrd13b Lap3
Nsun2 Hmga1 Polr1b Pus7l Polr3d Mrpl15 Cad Psme3 Nme2 Ptprs Hk2 Gtpbp4 Slc1a5 Psmb5 Grwd1 Glrx3 Arrdc3 Lyar Gar1 Mrpl20 Tuba1c Nefh Nol9 Pabpc4 Rabggtb
Mogs Ipo7 Polr3e Timm23 Cdca7 Taf1d Nme1 Nop56 Vma22 Hnrnpab Mthfd1 Nat10 Gm9531 Myc Hspe1 Mybbp1a GM20390 Septin11 Nifk Eif4a1 Nap1l1 Wdr3 Rpl7l1 Nop2 Trmt61a
mt-Co3 Nop58 Umps Malt1 Galk1 Gpatch4 Mdfic Gemin5 Pfas Epop Pwp2 Mcm3 Pcna Ipo5 Wdr75 C1qbp Fbl Utp4 Uck2 Apex1 Nolc1 Hspd1 Rsl1d1 Nip7 Slc7a5
Cct7 Ddx1 Gpx1 Ldha Rrp12 Prpf31 Cox7c Ampd2 Ebna1bp2 Dimt1 Myo19 Psat1 Mat2a Tpi1 Utp20 Eif4e Pop1 Tnfsf11 Snu13 Tsr1 Ca12 Bcl2l1 Snrpd1 Lmnb1 Mfsd2a
Ndufaf4 Wdr36 Naa50 Ruvbl1 Tnfsf8 Ddx27 Noc2l Bysl Ybx3 Gfm1 Rrp9 Pum3 Farsb Mthfd1l Pus7 Phb2 Rcc1 Sema7a Dkc1 Mphosph10 Magoh Pa2g4 Syncrip Slc16a1 Eif5a
Naf1 Smn1 Hnrnpa1 Amd1 Ctps1 Ddx21 Tfdp1 Tnfrsf9 Larp4 Atad3a Shmt1 Pdxk Timm8a1 Hirip3 Nop16 Etf1 Rbpj Mtap Nup93 Thop1 Slc25a5 Exosc1 Hsd17b12 Pitrm1 Tomm20
Npm3 Ddx18 Anp32b Eif2s1 Wdr12 Eef1e1 Banf1 Rrp1b Tomm5 Rrs1 Ftsj3 Gcsh Tfrc Gart Ranbp1 Il17a Ppan Fam98a Heatr3 Surf2 Eif1a St6galnac4 Znhit6 Noc3l Imp4

Down-regulated or lower (250):
Aak1, Abcc5, Ablim1, Actn1, AI467606, AI837181, Als2cl, Apol7e, Appl2, Ar, Arhgap15, Arhgap45, Arid4a, Arl6ip5, Art2b, Asap1, Asb13, Atp6v1d, Axin2, Bbc3, Bcl9l, Bend4, Bicdl1, Bltp1, Bnip3l,
Calcoco1, Cdc25b, Cdkn1b, Cep97, Chd6, Cirsr, Cmah, Cnga1, Crbn, Crebl2, Crebrf, Ctdsp2, Ctps2, Dcaf6, Dgka, Dnai7, Dock2, Dpp4, Dusp10, Dzip1, Ehd3, Emb, Entrep3, Epb41, Esyt2,
Ets1, Ezh1, Faah, Fam117b, Fam169b, Fam193b, Fam234a, Fam241a, Fam78a, Fbxl12, Fbxl20, Fhip1b, Frat2, Frmd8, Fyb1, Gbp10, Gbp8, Gbp9, Gm13081, Gm15725, Gmfg, Golgb1, Gpsm3, Gpx4, Gramd1a,
Gramd2b, Gtf2i, H2az2, Hapstr1, Hbp1, Heca, Hid1, Hmgb1-ps8, Hp1bp3, Hsdl1, Dap, Ift80, Igf1r, Ikbke, Il16, Il6st, Il7r, Inpp1, Insr, Ip6k1, Irgm2, Itga6, Itgb7, Itpkb, Jak1,
Jakmip1, Kat2b, Kbtbd2, Kdm7a, Kif1b, Kif21b, Klc4, Klf13, Klf3, Klf7, Klhl6, Kmt2a, Lbh, Ldlrap1, Lef1, Leprotl1, Letm2, Lmbr1l, Lrch1, Madd, Mindy2, Mppe1, Ms4a2, Mturn, Mxd4,
Nfatc3, Nherf1, Nipal3, Nr1d2, Nr2c2, Numa1, Orai2, Otulinl, Pan3, Paqr7, Patj, Pbx2, Pced1b, Pcmtd2, Pde3b, Pde4d, Pdk1, Pea15a, Phf13, Pik3ip1, Pink1, Pitpnc1, Pkd1, Prr18, Prxl2c,
Pxmp4, Ranbp10, Rapgef4, Rarg, Rasa3, Rasal3, Rbm33, Rbms1, Rcn3, Retreg3, Rictor, Ripor1, Rnf38, S100a10, S100pbp, S1pr4, Samhd1, Saraf, Scai, Scml4, Sec22c, Sell, Sesn3, Setd7, Setx,
Sike1, Slc12a7, Slc25a27, Slc25a36, Slc28a2b, Slc2a4rg-ps, Slc35e2, Slc6a19, Smarca2, Smc4, Sntb1, Sp4, Spata6, Spice1, Sptbn1, Add1, Srpk2, Ssbp2, St8sia1, Stat1, Stk38, Stk4, Sun2, Tbxa2r, Tcf7,
Tdrp, Tecpr1, Tent5c, Tfdp2, Thada, Thra, Tle5, Tlr6, Tmc4, Tmc8, Tmem126b, Tmem71, Tnfrsf23, Tnfrsf26, Tnrc6b, Tob1, Traf3ip3, Trbj1-1, Trbj1-3, Trbj1-4, Trbj1-5, Trim21, Trim56, Trp53inp1, Ttc28,
Ttc3, Txnip, Ube2h, Ubn2, Ubxn7, Unkl, Usp11, Usp28, Usp3, Utrn, Vezf1, Vgll4, Vipr1, Vps13c, Vps13d, Ypel3, Zbtb4, Zfp236, Zfp386, Zfp395, Zfp652, Zfp871, Zfp874a, Zfp874b, Znrf2
